GSE225083_0_v_1_kras_mouse
Mus musculus (genes given as human orthologs), Harmonizome dataset RummaGEO Gene Perturbation Signatures

kp vim wt lung cell line kpv+/+ adenocarcinoma krasg12d/+ tp53 / vim+/+ none vs kpv vim ko lung cell line / adenocarcinoma krasg12d/+ tp53 none (RummaGEO, )

Study: GSE225083
Link: https://rummageo.com/term-search?q=GSE225083
Set type: gene perturbation
Association: gene-gene perturbation associations by differential expression of genes across RNA-seq samples from NCBI GEO
Measurement: gene expression by RNA-seq

Increased expression (629):
PLEKHA5 SLCO3A1 STK24 NPY4R TNF NNAT WNT5A ADH7 EXOC5 RNF144B TPRN ZFAND4 IL33 CRACDL TPPP3 ECSCR HPN PYGL SLC39A4 NOCT EFCAB5 GATA6 DLK2 CPNE8 GGTA1
PDE7B CAMK1D MRC1 BEND4 TUBA8 TDRD3 VCAN NETO2 ZMYND8 MICU2 CBFA2T3 ALDH1A3 TMEM248 DOK2 PGF CSGALNACT1 SLC4A9 PEX26 BGN ROBO2 CORO2A SLC7A6 SPRY2 VARS2 ZNF503
SLC37A1 SYNPO2L CDH3 AUTS2 RUSC1 LYN PGGHG CAMK2B TM9SF1 RHBDF1 AQP4 PTGES BEX2 COL27A1 HIF3A DDR2 TENM1 XBP1 CYP39A1 AQP1 CEP68 PRKCD PPT2 MTPAP RDH10
ID3 IGF2BP3 LPAR6 HERPUD1 MLLT1 PLAC8 SOX21 ZBTB10 SGK1 FERMT1 TOB1 TBC1D30 LIMK2 DOK7 MINDY1 ENPP4 EPS8L3 ANXA10 CBS AHCY ERLEC1 MICAL1 OXA1L KCTD16 TJP3
SEPTIN8 SPRY1 MTUS1 GASK1B CACFD1 CA12 IL2RG SNX10 SKA3 MNMIP1 LRRC8E AMT HHEX TSC22D2 OSMR SELP RILPL2 JAG2 ALDH3B1 SACK1E CLINT1 SNX7 NAV3 AGGF1 GLUL
SLC7A3 CCND2 SERPINH1 AGK B4GALT6 GLUD1 SLC33A1 HSPA12B MIP MAPK1IP1L SAP18 PDE3B OCIAD2 ABHD12 ALDH1A2 BICC1 STRA6 FAM107A BST1 LRATD1 UNC5B CEPT1 PTGS1 TMEM63C KIRREL3
RNASEL CRIP1 PMAIP1 ME1 GJB2 ANK1 KLHL1 RAB37 CRIP2 MKS1 RNF128 M6PR IL18 NAB1 PRKAR2B P2RY6 IL22RA1 PRR36 METTL6 FAM81A GPA33 RADX PLA2G6 IL1RAPL1 PLCE1
ATP2A3 TMEM123 LRIG3 GPSM3 GEMIN8 RET MANSC1 GRAMD1B ERCC4 PTHLH WNT10A EDNRA PAX9 TMTC2 UGDH MAGT1 TMTC4 CXXC4 AEBP1 C1orf115 CYP21A2 TSPAN15 FAM3D APOB ADCYAP1
HDX NXPE3 CERS4 SOX2 ARF4 KDR SH2B2 POU2AF1 PLPP4 TNS4 KCNE3 PROM2 CUL7 FADS6 ST6GALNAC3 SYNGR3 AIM2 RETSAT ZNF395 SLC20A2 SS18 CCDC33 GIMAP8 GPM6B RBM12B
CTSE LCP1 BTBD9 ALDH3A1 OXSM NEXMIF PARM1 PMP22 CATSPERD PLA2G7 TPPP PEAR1 ZCCHC24 PRRG1 ATL2 SGCE TMEM200A ABHD6 CAPN7 PARP12 PTK2B AMHR2 UHRF2 JRK AGPAT2
PRXL2A RAB27B PALLD ENO3 SHANK2 UCP2 YJEFN3 CCDC3 PIEZO2 HDHD5 PLET1 PDE9A GOLT1B JAML SERPINE1 GPNMB FRMD5 PDE4B COXFA4L3 FAM43A ACOX2 CDH17 ASPA DCPS PDGFRB
NGLY1 ADAP1 HP PDZK1IP1 GREM1 DSC2 MYRF BACE2 CMTM3 TMEM229B ITGB7 PCBD1 TMEM71 PKP4 AP1G2 PHLDB1 APLF SMPDL3B LGALS3BP HMGCLL1 PTGER4 ENTREP3 SLC38A6 SLC16A2 PCDHGB4
PODXL SAMD5 RHOF RGL1 PLEKHS1 ARHGEF28 KIF13A JAG1 ADAM28 USP16 PRUNE1 BMP5 MOGAT2 MBOAT2 CRYBG2 FAR1 PARP9 FFAR4 PXK ZNF618 KCNF1 KIF5C EVC2 HOXB8 HS6ST2
DDIT4L SLC29A4 SACK1F BID AK5 COG3 R3HDML DGAT2 COLGALT1 PALMD JMJD7 LTF ZNF22 BTBD17 BAP1 NFKBIZ PIK3AP1 ARHGAP40 SEC24D DNAJC22 FZD7 GPR158 CAB39L TMPRSS4 ST3GAL6
MCPH1 EFEMP1 NEURL3 TAF5L ARAP3 MSH6 SLC5A5 SLC5A9 TMED2 DAPK1 C21orf91 TACC1 LIFR GABRP ANXA11 CALD1 BAMBI ENO2 LGALS4 IPO8 AJUBA PRSS12 SH2B3 ERMP1 KHSRP
GPRASP3 PITPNC1 KRT23 KCNJ1 PPP2R2A ZIC3 STC2 GPR85 CD274 SGSM1 RGS16 PLSCR4 SND1 PLAT TCHH PIANP KCTD11 MCM4 TPRG1 STC1 SCUBE3 HGFAC FGD2 EML1 C3orf52
ZNF623 RGS8 EPHB6 ANGPTL4 ADAMDEC1 DRAM2 GLIPR1 NDFIP2 GCLC MARK1 PAPLN IL1A HSD17B14 ZNF251 RCAN2 FBXO34 ILDR2 ACE TST TEDC1 TOX4 MLEC MAP3K6 UPK3B POU2AF3
NINL ERICH5 PDXK IL17RE MED22 NOL4L ATP8B2 PADI4 EPHX4 LY6D CXADR PHKA2 RBP4 GAS6 THBS2 ID2 MSH2 SERPINB5 RIN3 PELI1 ALDH1L1 TONSL GLDC TBC1D4 TRERF1
SPATS2 LBH SPMIP3 ERP27 LGR4 SLC8A1 TGM1 RASEF C6orf141 STOM HNF4A MTNR1B GSDMD EIF3J TMEM121 JADE2 TMEM150B SGCB NHS LTBP4 RNASE4 ECD CATSPERE ANTXR2 SYT8
MEIS3 OBI1 AKR1B1 CLDN18 ARHGEF6 SEL1L3 RBM20 PRXL2C MEGF10 TMEM158 TES G6PD KCNK5 TM4SF1 PALD1 FOXQ1 GALNT1 CD14 CFB RAP1GAP2 BMP8B NEIL2 BSN CPNE5 DACT2
SEMA4A SLC22A4 RAPGEF5 FAM107B RASGRP3 FSTL1 ABCC3 TNXB ATP2C2 BMAL2 TMEM59L NPNT PPFIBP2 ARHGEF3 B4GALNT4 ENPP1 NUDCD1 NEDD4L SLC52A3 MMP13 SURF4 CD53 SSX2IP XYLT1 SYTL2
TSHZ2 DHH NKX2-3 PHLDB2 TMEM254 FADS1 TRIM14 KRT20 DNM3 AGPAT4 FOXC1 GCNT1 H6PD KLHL22 EEF2K ANKH TSC22D1 DEPTOR GPSM2 ERO1A PTPRB CREB3L1 GPR176 ABCB1 FAM20C
FXYD3 LGALS9 SAMD14 NT5DC2 FMNL3 GATM DUSP6 KIAA1549 ADD2 HID1 PLEK2 TSPAN13 PROS1 HSF2BP ZBTB32 CDH6 TDRD5 TP63 FBXL5 PRRC1 GNB4 SORBS2 HSD17B11 KHDRBS3 CTNNA2
TCF7 SLC44A1 ZFP36L2 SEMA3E RASSF4 COL11A1 TXNDC11 ITPRID2 RAP1GAP DENND2D INSC CHN2 TOB2 DNAJC3 PCOLCE MCTP1 VNN1 STYK1 CFAP20DC TMEM266 CAMSAP3 SERP1 CNTNAP1 PDE12 SMARCA1
GRAMD2B BDKRB2 ANGPT2 AKNA USP44 ADAMTS5 ZDHHC20 PORCN TM9SF2 BTC CAMKK1 RGS2 CPSF1 ABCC4 THBS3 C1QTNF1 ACP5 MLXIPL KCNAB1 KLF4 PGCKA1 CYFIP2 ARHGAP39 SLITRK5 CLIC6
CCAR2 CCL20 TNNT2 PGAP4

Decreased expression (279):
MFHAS1, PRMT2IP, SNRPN, MFSD6L, ARMCX1, DISP2, SIX1, ACTR1A, RASA1, HSPB8, PID1, TSPAN12, UBQLN1, DLX6, ITGB2, LPCAT1, RTL6, NECTIN1, PGM5, NACC2, TBC1D20, TRPV4, CST6, PEX19, SNTB1,
PRDM6, HYCC1, BOC, CDS1, SYK, RALB, KNSTRN, PDGFRL, DMTN, INHA, HSDL2, MITF, MTUS2, GRB10, SDCCAG8, GM2A, FOXL2, SCARB2, FLRT2, FAM174B, NMRK1, P2RY12, FUT2, CCN3, INHBA,
CXCL12, COL18A1, AKAP12, KIFAP3, IRX1, AGPAT3, SATB1, SEC23B, P2RY14, LTBP3, LGR6, PLOD1, FGF5, SPATS2L, VIM, PTDSS1, DCLK1, COL7A1, SH3KBP1, HGSNAT, VEZT, THOC5, LOX, IRX2, ARSB,
UBASH3B, IL18R1, FADS3, SMPD1, C8orf48, FBLN5, BTN1A1, FLVCR2, SUSD4, WDSUB1, TTC13, ATP9A, NBL1, GAD2, ADRA1D, CD276, TMEM230, HSPA8, MKRN2OS, GPBP1, PRR5L, GPR87, EHD1, IPO9, CHKA,
DDAH1, SORCS2, ITGA7, DNAJA4, HAS2, RNPEP, RAB1B, KLHDC8A, TTC9, ELK3, SPINT1, GPX8, ERICH2, PSD, GFM2, DLL1, EVA1A, RAB31, TRIQK, SEMA7A, OSTM1, C11orf52, PCDH19, IFT74, LAMC2,
GFRA1, NTN4, TRAPPC13, RHBDL2, RASSF2, EPHB2, IGSF11, ARHGEF2, CAVIN2, PGPEP1, MVB12B, NFASC, PDLIM2, ZBTB18, NABP1, ACKR3, DDX46, INSIG1, RNF26, KIAA1191, ID4, WDFY1, DMRT2, ARL6IP1, ATOSB,
ZNF521, ZNF221, SNCA, GATA3, EOMES, CNNM3, TMEM50B, MYRIP, ABTB2, NLN, CHST11, NKAIN1, PTTG1IP, C16orf89, NQO2, STEAP3, STRADB, PTPDC1, MINDY3, JPH1, AKIRIN1, HYAL1, SLC16A10, MFSD1, NLRC5,
GJD3, NR2F2, PDZD2, CLIP4, GRIP1, SWAP70, COPG2, EMX2, SGSH, NCAPD2, MPG, WDR35, MPV17L, CAMK2D, ENHO, NIM1K, NCAM1, PHF19, RIPOR2, CDH2, SLC9A2, TWIST1, PCSK9, CTHRC1, SLC25A51,
SDC3, COL5A2, EPB41L4B, NSMF, GULP1, ARMCX2, FBXL2, GPC1, PIK3R6, RPS6KA4, MYH7, ZNF23, SORD, MANEA, MVD, RRAGC, FRMD8, GSN, ARMCX3, FAM13A, SUMF1, PLCB4, TGM2, NOX4, CLEC11A,
HLX, MSX2, ADIPOR1, SLC6A17, COL4A4, MORN4, SHTN1, CAPN2, CSF1, ANKRD6, SEPTIN5, GPR137B, STX3, SGMS1, PARD6B, KLC2, CPNE2, DSE, TTC12, PFKFB4, GOLM1, BLACAT1, BLCAP, ACER2, IDI1,
CDC50B, FGFR1, HMGCS1, PIP4K2C, CREBZF, SAMD10, ITIH2, SPNS2, CXCL16, SEMA6A, NUAK2, PCDH7, MAB21L4, IDUA, OPN3, ABHD14B, LDLRAD3, BLOC1S6, APLN, GPR174, ARB2A, C11orf65, SNAPC1, RBM43, TIMP2,
SLC35F2, NKX2-1, PDZRN4, EXOC3
